Organism: Mus musculus (genes given as human orthologs)
Source: Harmonizome dataset RummaGEO Gene Perturbation Signatures
Set type: gene perturbation
Association: gene-gene perturbation associations by differential expression of genes across RNA-seq samples from NCBI GEO
Measurement: gene expression by RNA-seq

Increased expression (143):
AARSD1, ABAT, ADCY1, AFDN, AGTRAP, AHCY, AHR, ANKRD28, ANKRD45, ANKRD61, APLNR, ARFGEF2, ASAP3, ATP5IF1, ATP5MK, BAALC, BDH1, BEX4, BLK, C4orf54, CBR4, CCDC60, CCDC63, CCHCR1, CCN5,
CD244, CDC14B, CDS1, CEACAM18, CKMT2, COPS3, COX5A, CX3CR1, CXXC5, DEPDC1, DHX32, DIPK1B, EFCAB12, EMC9, ERH, ETS1, FADS6, FMN1, FSBP, GABBR2, GASK1B, GIPC2, HIRA, IL4, KATNAL2,
KCTD9, KYAT3, LAP3, LHFPL2, LRATD2, LRRC7, LRRC8D, LRTM2, MAP3K1, MEAK7, MEF2C, MMRN1, MPC1, MPG, MRTFA, MSANTD5, MYBPC3, MYO15B, MYO1F, MYOT, NAA40, NDC1, NDRG4, NDUFAB1, NEURL3,
NIPAL4, NKX2-8, NRP2, NTNG2, NUDT14, NUP58, NXPE2, OR13J1, PAQR3, PCLAF, PGAP2, PIK3C2B, PLAC8, PPP1R17, PRAP1, PRDM1, PRDX5, PRSS23, PTPRC, QPRT, RAB11FIP5, RAP2C, RASSF9, RIMBP2, RMDN1,
RMND1, RNF213, ROM1, RPL36, RRAD, RRP12, S1PR3, SH2D1A, SH2D4A, SH3GL2, SLC17A6, SLC7A14, SNCA, SNRPA, SNURF, SOAT2, SORL1, SPATA19, SPSB4, SRXN1, STYK1, STYXL2, TFAP2B, TIAM1, TIMM10,
TIMM8A, TLR1, TMEM150C, TMEM25, TMEM79, TNIP1, TNNC1, TRIM16, TRPC6, TSPAN12, TSPAN15, TTC39A, TULP3, UBA7, VMP1, WIPI1, ZBTB8B, ZFP36L1

Decreased expression (260):
TCAIM, HIPK3, NDUFB4, DDX17, ZNF445, ASB14, TSC22D3, RPS3, MED26, CRAT, DECR1, FGF2, GPRASP3, IKZF5, SYNGR2, SIK1, H6PD, LRG1, CMYA5, KCNV2, PDZRN3, CUX2, CENPW, EIF4B, ARHGEF5,
PPP1R3A, TFPI, PROSER2, CD36, MRPL23, RC3H1, ZBTB16, ITGB1, RPL12, HYOU1, GCNT2, DDIT4, ZNF652, NPHS1, NFKBIA, ECI2, ANO10, SLC49A4, LIPE, RPS23, RBM38, EIF4A1, FOXN3, CP, DAG1,
PTPRU, PDK4, VWC2, PAX9, CTNNAL1, RGCC, C14orf180, IFT81, PYGO1, DYRK2, RPL31, MED24, RPL28, GFOD1, PDE7B, FNDC3B, TOB2, PPIA, PLEKHF1, LMO7, PIK3R1, PTP4A3, DUSP7, CDC37L1, RPL15,
FABP3, PSAP, NPFFR1, ARMH4, TUG1, BRMS1L, ADHFE1, PIM3, CDKN1A, IRF2BP2, TSC22D1, RGS2, AQP4, ACSS1, GPT2, MAP3K6, HIPK1, KLF9, CSRNP1, RPL5, MTR, MLF1, SEC61G, HSPA5, BCL2L1,
GPAM, TGM2, SLC40A1, CHD6, ABLIM1, CA12, MFN2, USP50, LAPTM4B, NIPBL, SMURF2, CHPT1, PAK2, DEPP1, PLIN4, VLDLR, MAGED1, HEY1, HNRNPA2B1, PPIP5K2, ZMAT2, SI, PPARA, PDZD2, TBC1D16,
DDI2, SCARB2, TMEM38B, GPBP1, JPH1, PLOD2, C8orf90, NHLRC2, PTOV1, PARM1, RPS27A, EPHX2, THG1L, YIPF7, SNRK, WTAP, WBP1L, ERC1, TP53INP1, CYCS, SLC25A34, KIF24, FGL2, ALDH1L2, ACTA2,
NUDCD1, GATA6, NUTF2, CTCFL, COMT, SGO2, CASTOR1, FAM107A, ATP11A, TNIK, NADK2, RPL21, DOC2A, MYH8, SERPINE1, SEC14L1, PECAM1, SLC38A4, MXD4, UBE2B, RMC1, PHYHD1, CEBPB, BRD2, ARMC2,
TXNL4A, DDHD1, AKAP6, RASEF, SLC16A7, OBSL1, TIMP4, TMEM100, DIP2C, CDO1, CXorf38, SGMS1, LPP, TMEM47, GAA, RYR2, RPL10, AP1S3, ATP2A2, TBC1D4, LANCL3, PCDH7, CORIN, VWA8, LIFR,
NIPAL1, GRB10, TAS2R3, PAIP1, MCMDC2, HNRNPA3, TMBIM6, RLF, MBD1, RPS8, S1PR1, SORT1, FKBP5, SPRY1, KDM4A, SON, AGTPBP1, MORF4L1, MTUS2, EMILIN2, PICALM, KCNA5, TCF23, DBH, ADAM22,
LPL, CCDC107, PFAS, ECH1, KHSRP, UCP2, CANX, SF3B3, FAM117B, NEDD4, RILPL1, ARRDC2, ACER2, TMEM82, TTN, SRSF6, PDE3A, TPM1, B4GALT4, ALKBH5, ADRA1D, TCIM, NFE2L1, CD9, PHKG1,
LNPEP, HNRNPH2, RPL27A, ZFP36, SLK, ASB11, ALOX5, FBXL22, RHOBTB1, ATP5MC2

Gene list: GSE77795_0_v_3_pparg_mouse
control replicate heart vs ppargc1a paired end overexpression replicate heart (RummaGEO, )
Study: GSE77795
Link: https://rummageo.com/term-search?q=GSE77795
